Bestatin (hydrochloride)_SW 1271
Homo sapiens, Harmonizome dataset Tahoe Therapeutics Tahoe 100M Perturbation Atlas

Bestatin (hydrochloride) perturbation in SW 1271 cell line (Tahoe Therapeutics)

Set type: drug perturbation
Association: gene-drug perturbation associations by differential expression of gene following drug perturbation
Measurement: gene expression by RNA-seq

Increased expression (100):
IGFBP3, HSP90B1, HSP90AB1, HILPDA, TAF1D, NAMPT, TXNRD1, PCBP2, SLC2A3, RBM39, PABPC1, WAC, LDHA, YBX3, BIRC3, CALR, HNRNPU, APLP2, POLR2A, CRIM1, UBR5, KIF5B, CANX, CALU, CXCL8,
COG6, ARRDC3, YBX1, NUP58, MORF4L2, PKM, ANP32A, TMEM167A, SEC24A, HSPA5, CTNNA1, HNRNPA1, LMAN1, TBK1, DGKD, AHCTF1, ERRFI1, RICTOR, HMGB2, SPDYA, CREBRF, PJA2, GLS2, ZNF292, ANXA1,
DERA, COG5, OGT, HSPA9, ADAM17, SOD2, BIRC6, ANLN, HIVEP2, NAP1L4, ATXN2, SPTAN1, GFPT1, HELZ, TPX2, ABL1, PPP1R15A, SEC23A, FTH1, SET, MBNL2, RAD23B, NR1D2, MBNL1, CHD1,
DSCAM, QKI, TSC22D2, RAB5A, STK24, KLHL24, CEP250, ARCN1, NCKAP1, ZNF652, RAI1, YTHDC1, COPA, PDIA3, TFG, DNAJC5, FAM13A, EIF2S2, HNRNPH1, MYOF, TM9SF4, RBM33, RAB6A, SF3B1, TBC1D15

Decreased expression (100):
GAPDH, TPT1, VIM, TMSB10, CD44, HMGA2, PRSS23, TM4SF1, SMYD3, ITGA2, PALM2AKAP2, ZC3HAV1, IGF2, ERC2, UACA, ANGPTL4, IMMP2L, LMO7, TIMP1, MTHFD1L, SERPINE2, PBX3, PRKCA, RIGI, CALM1,
RPL35A, NT5E, NAV2, ACTG1, PTK2, PITPNC1, SLC38A2, DPYD, BMPR2, RPS8, BCAS3, FLNB, PODXL, SH3KBP1, TANC2, RPL26, CD59, CCDC91, KCNMA1, POTEF, DST, RPS13, ATG7, VCL, ATXN1,
FMN1, AKAP13, SMURF2, OSMR, FNDC3A, RAI14, ARHGEF28, S100A10, NAV3, SAMD4A, ZBTB20, SATB2, CNOT2, TRIM56, ARPC2, THSD4, YWHAB, NPC1, PMEPA1, CDK6, RPS3, TCF12, TAS2R14, NALCN, AKAP12,
RPS24, PRH1, CDKAL1, TTC17, RAD51B, WWOX, IGF2BP3, NCEH1, EXOC4, CCND1, BCAR3, N4BP2L2, RPLP1, PRR16, DEK, MARK3, CD55, FBXL7, CAVIN1, BTG1, PCED1B, COL5A1, CELF1, RBM25, ENO2
